Organism: Homo sapiens
Source: Enrichr library L1000 Kinase and GPCR Perturbations
Set type: genes differentially expressed after knockdown, knockout, mutation or overexpression of the named gene
Resource: https://clue.io/

Up-regulated or higher (300):
ABCC5, ACAD10, ACTA2, ADISSP, AGL, AKAP3, ALK, AMN, ANAPC2, ANGEL2, AP4E1, APBA1, APBA3, APOBEC1, AQR, ARB2A, ARHGEF26, ARK2N, ASB6, ASCL2, ASIC3, ASL, ASMTL-AS1, ASPHD1, ATAD2B,
BAZ2B, BMS1, C22orf31, CCDC33, CCT8, CD14, CD244, CDK2AP1, CDK5RAP2, CDKL5, CEACAM4, CFAP410, CHAT, CHIA, CIT, CLN6, CNR1, COG5, COL19A1, COL3A1, COLQ, COQ4, CPNE7, CRYBA2, CRYBA4,
CRYZL1, CT55, CT62, CTSZ, DAD1, DDX28, DDX4, DHDDS, DLG4, DLX2, DNAI1, DNAJC4, DNASE2B, DOK3, DPF3, DPP8, DRC4, DRD2, DTX2, DUX4L8, ECPAS, EDEM2, EEF1AKMT2, EEF1B2, EFR3B,
ENGASE, ENOX1, ENOX2, EPB41L4A, EXOSC5, EXTL2, F2, FAM120C, FAM53B, FASTKD4, FGF8, FHL3, FOXD2, GABRB2, GAD2, GALK2, GALT, GARNL3, GDF2, GFER, GJA8, GLP1R, GLP2R, GLRX3, GMPPA,
GPR137, GPR37L1, GRK1, GSTM1, GSTM2, GTF3C3, H2BC11, HCG26, HCRT, HDAC11, HDAC7, HNRNPR, HOXA5, HP, HPS1, HS3ST3B1, HSBP1, ICA1, IDS, IFNA6, IFT122, IKBKE, IL19, IL21, IL24,
IL6R, IMPA2, JMJD7, KBTBD11, KCNG2, KCNMA1, KHDC4, KIFC3, KLF7, KLK15, KRCC1, KRT36, KRTAP5-8, LAPTM4A, LENEP, LGALS13, LINC01711, LINC02249, LLGL1, LMX1B, LOC100130741, LOC100507009, LOC145678, LOC440792, LRRC8D,
LTC4S, MAMLD1, MAP2K2, MAP2K5, MAP3K13, MAPK3, MASP2, MBL1P, MBOAT7, MEPE, METTL5, MKLN1, MLST8, MOCS3, MOSPD2, MPL, MROH7, MRPL58, MRPS12, MTMR1, MTMR3, MTNR1A, MTSS2, MUC6, MUC8,
MYH13, NBR2, NCOR2, NELL1, NEURL1, NFATC1, NOS1AP, NPAS1, NPC2, NPDC1, NPHP4, NRTN, NUP133, OPN1SW, OR12D2, OR1F2P, OR52A1, P2RX2, PATZ1, PCDHA3, PCDHB13, PCDHGA11, PCID2, PDC, PHF7,
PIGN, PILRA, PIWIL2, PKIG, PLA2G2E, POLR2C, POU3F3, PPARD, PPFIBP2, PPP1R7, PRAMEF12, PRG4, PRKAG2, PSMB10, PSPN, PTMA, RAB6A, RARB, RBBP9, REG1CP, REN, RFC1, RGS12, RGS20, RIBC2,
RIN3, RPAP1, RPE, RPL13, RPL32, RPL39L, RREB1, RXFP3, S100A5, SEMA4F, SHC3, SHOX, SIGLEC5, SIGLEC8, SIRT5, SLC12A9, SLC16A3, SLC16A8, SLC18A3, SLC1A4, SLC26A2, SLC31A2, SLC5A4, SLC68A1, SMARCD1,
SNTG2, SOCS3, SPAG11B, SPP1, SSBP1, ST6GALNAC2, SUCLG1, SUSD6, SYN3, TAF4, TBC1D19, TBC1D22A, TBL3, TCF12, TCFL5, TDRD1, TEDC2, TEX28, TMBIM1, TMED2, TMPRSS5, TONSL, TRAF2, TRIM5, TYRO3,
UBE2V2, UBE3B, UFM1, ULK4, UNC50, USP5, UTP14A, VILL, VPS26C, VPS33A, VWA1, WDR25, WDR4, WDR5B, YIF1B, YJU2, ZBTB39, ZBTB48, ZBTB7B, ZBTB7C, ZC3H7A, ZNF343, ZNF384, ZNF79, ZP2

Down-regulated or lower (300):
ACAP2, ACAT2, ACSM3, ADAM8, ADGRA2, ADI1, ADRA1A, AGO2, AHDC1, AKAP6, ALDOAP2, ALOX5, ANKRD12, ANKRD36BP2, ANKS1B, ANXA2, APOBEC3B, ARMCX4, ATG7, ATP1B1, ATP6V0D1, ATXN3L, BCAP29, BCL7B, BCO1,
BIRC7, BMPR2, BTBD8, BTRC, C6orf47, CABP5, CADPS, CASQ2, CBLB, CCDC106, CCHCR1, CCL5, CCS, CCSER2, CD3E, CDC42SE1, CDK19, CDK5R2, CELF1, CEMIP2, CFAP74, CHD3, CHRNA10, CKLF, CLUHP3,
CMA1, CNTLN, CNTNAP2, CNTNAP3B, COPZ1, COQ8B, CRISP1, CSRNP2, CTAGE9, CUTA, CYLC1, CYP19A1, DBH, DCAF16, DMP1, DNAJB1, DPY19L1P1, E2F1, E2F3, EFS, EHMT2, EIF2B4, EIF5, ELAVL2, ENDOU,
ENPP4, EPHA1, ERBB3, FAABTP, FADS2, FAM168A, FANCL, FASLG, FBXL18, FBXO4, FCGR1A, FOS, FOXN2, FSCN3, GABRG3, GATB, GCN1, GEMIN8, GFRA2, GJA9, GLRA2, GLRA3, GPC4, GPR45, GRK4,
GRM7, GSTK1, GULP1, H2AC15, H2AX, H2BC13, H3C8, HAND2-AS1, HAPLN1, HCFC1, HCFC2, HDAC3, HECW1, HERC3, HIP1R, HLA-DMB, HLA-DOA, HMCES, HSF2, HTR1D, HYMAI, IFNA2, IKZF2, IL13RA1, IL1RAPL2,
INPP5E, INTS15, IRF4, ITGAM, KCNA3, KCNIP2, KDM5B, KIF25, KIF2A, KLF8, KLRK1, KMT2A, KPNA1, KRT2, KRT32, LARGE1, LARP1, LAS1L, LBX1, LDHAL6B, LDHC, LINC00342, LOC100287590, LOC647070, LORICRIN,
LPIN1, LSR, MAN1A2, MAPK13, MBD4, MKRN3, MLNR, MLXIPL, MPC2, MPDZ, MRPL19, MRPS16, MYH7B, NDUFA6, NDUFC2, NEK1, NLRP3, NPR2, NRIP1, NUP153, ODAD2, OGDH, OR5I1, OSBP, OVGP1,
OXR1, P4HB, PAGE1, PCBP2, PDCD6, PDK2, PDZRN4, PEX14, PHIP, PIH1D1, PKD2L2, PLAC1, PLOD3, PNP, POLR2J4, POM121L9P, POPDC2, POU2F1, POU6F1, PRDM13, PRDM16, PRKACB, PRPF4, PRSS50, PTGDR,
R3HDM4, RAP2B, RASAL2, RBBP6, RBFOX2, RHOD, RHOH, RIOK3, RMND5B, RNF40, RORB, RPLP2, RPS28, RRH, RSU1, S100PBP, SCGB1A1, SCIN, SCN10A, SCN11A, SDK2, SEMA3F, SENP5, SF3B1, SGTA,
SH2D3C, SKIC3, SLC25A20, SLC4A7, SLC5A7, SMAP1, SMC1A, SMCP, SOCS7, SOX5, SPACA1, ST3GAL2, STAG3L4, STAMBPL1, STK38, SYNC, TARDBP, TCF3, TCL6, TCP11, TEX10, TFEB, TFIP11, TLE1, TM2D1,
TMED5, TMEM223, TMEM248, TMEM63A, TNF, TRAF6, TRAPPC2, TRGV5, TRIM52, TRMT2B, TRMT9B, TRPA1, TRPM3, TSPAN15, TSSK1B, TUBB1, TULP1, UBA6, UBR4, UBXN2B, UBXN4, UEVLD, USP10, USP33, USP34,
VN1R1, WIPI2, WRN, XPNPEP1, YWHAZ, ZBP1, ZCCHC8, ZIC4, ZKSCAN1, ZKSCAN3, ZKSCAN7, ZMYM4, ZMYM5, ZNF117, ZNF205-AS1, ZNF212, ZNF22, ZNF280A, ZNF3, ZNF365, ZNF391, ZNF41, ZNF821, ZSCAN12, ZSWIM1

Gene set: CELSR2 knockdown 96h HT29
